Organism: Homo sapiens
Source: Harmonizome dataset NIBR DRUG-seq U2OS MoA Box Gene Expression Profiles
Set type: drug perturbation
Association: gene-drug perturbation associations by differential expression of gene following drug perturbation
Measurement: gene expression by RNA-seq

Increased expression (68):
LSM7, COX8A, TBCB, NDUFA11, RPL37A, PHPT1, TSPO, TUBB, RPL28, RPS15, OLFML3, LMNA, APEH, SSR4, NDUFB10, MAGED1, LGALS1, MVP, EIF5AL1, DPM3, SSNA1, DTYMK, YDJC, PCOLCE, NDUFA13,
SNRPB, NDUFA3, HMGA1, APRT, ATP5ME, FAU, ANAPC16, RPS27, FKBP2, RHOG, TRMT112, AP2S1, IFITM3, RPL15, M6PR, LAMTOR1, ECI1, ZNRD2, ZNF740, KRT81, CS, TSTD1, SEC61A1, CD63, MRPL40,
GADD45GIP1, TIMM8B, GPS1, PLIN5, RPL18A, RPS28, RPS18, CDC20, YIF1A, CPA4, RPS14, COX6B1, FES, UBXN1, SELENOM, DYNLRB1, RRP7A, MICOS13

Decreased expression (65):
ACTG1 SMG1 FSTL1 TAPBP MYO19 GNAS PSRC1 HNRNPAB HSF1 TARDBP RBM3 TRIM41 MRPS27 PPIF NFKB1 GATAD1 RING1 PRAME RPL3 URI1 SUMO2 ELMO3 PLA2G15 HERPUD1 CALM2
FHL2 COMMD6 TAB1 FKBP3 RPL4 DHRS2 ZNHIT3 HBP1 LAMB3 ADAMTS12 PARK7 BORCS8 NUBP2 IWS1 ULK1 GPR176 CYB5A CERS2 STAU1 B4GALT7 MRPL9 SNTA1 PHLDA2 COTL1 THOC7
TMED10 AMZ2 GPR162 CRELD2 APPBP2 MRPL18 CD164 RAB11FIP4 HNRNPDL MCM3 RAN XRCC6 MRPS2 NAPG TPT1

Gene set: CB-29-KG96_0.1uM
Dose=0.1uM (Novartis)
